# AKT1_druginhibition_81_GSE26290

Organism: Homo sapiens
Source: Enrichr library Kinase Perturbations from GEO
Set type: genes differentially expressed after knockdown, knockout, mutation or overexpression of the named gene
Resource: http://www.ncbi.nlm.nih.gov/geo/

Up-regulated or higher (300):
TMBIM1, TARDBP, TSEN34, ANGEL2, N4BP2L1, RBCK1, WDR44, ZBTB46, DVL1, RPL18, LRWD1, TACR3, ABHD14B, IMMP2L, TM9SF3, ASCC1, GDI2, PLIN3, SPDYA, ATP1B3, HM13, TECPR1, EGLN2, TMEM131, GPATCH8,
CTSZ, AAMDC, NEK7, STX16, MTPN, FUT7, FAM3C, GABPB2, SLC43A2, IMP3, RPL18A, GNA15, MACROH2A1, CCDC167, HELZ, MYO1C, CLDND1, TMEM71, SEPTIN6, TMEM50B, EIPR1, SSH2, COX7A2L, HEMGN, PICALM,
ALDH7A1, ACAA2, SLC35E3, C16orf54, EIF4E3, ATP10A, FAM117B, HNRNPF, GLUL, ZSCAN12, UBE4B, BTF3L4, PDE7A, ALS2CL, KPNB1, ATXN7, NSD3, PARP1, TPRG1L, MAP4K1, MKRN1, HIF1A, RPS6, MTARC2, ITGA6,
MIGA1, RABAC1, MPV17, PIGV, MCM7, TMEM47, RFLNB, LMNB2, URM1, ISYNA1, WDR45, FADD, RIPOR2, RPL19, CTDSP2, B9D2, CDON, MAN2A2, HMGN1, UBXN4, IMPDH2, SYT11, ABHD8, BZW2, NLN,
TTYH3, CTBP1, ZNF266, REXO2, PARP2, RPL37A, SYMPK, TEX261, CYB5R4, RAB26, S100A13, RETREG3, SPG7, EMSY, MSH2, UBAC2, PDLIM1, GPX4, SCP2, ZNF275, VAPB, SEH1L, SMARCD2, SUN1, RNASEH2C,
SNW1, MTMR3, ARHGAP15, TSC1, NIPSNAP1, PIK3CA, VIM, SEMA4F, NXPE3, PFDN5, UTF1, YY1, HS3ST3B1, DNAJC27, DDX55, RPS14, XDH, WDR82, MRTFB, RPL22, SLC25A36, GCN1, CHCHD7, TMEM86B, PSMD2,
KLHL24, SIKE1, CAPN3, TXN2, GAPVD1, CDK5R2, PRRG4, RPS5, UBXN6, G3BP1, TRIM28, ZBTB44, RPL38, C6orf62, UCK1, TWF2, ZNF496, SELENOP, PIP4P2, AATF, GNPAT, AGPS, MEN1, SFPQ, CD48,
DDI2, SNX9, ANKLE1, SERPINB7, RPLP2, EXTL2, PCNP, CBX6, SAE1, CASC3, RCN1, GCH1, KBTBD11, DHX57, FKBP1A, PNP, GM2A, TP53BP2, MLLT1, UBE2B, AQP3, APH1A, POC1B, IL2RA, APPL1,
RP9, DGKZ, SNX4, NT5E, SPO11, SMAD7, CD8B, PIGY, LANCL1, PCYOX1, TTLL12, WDR24, RPL7A, CARD6, CXXC1, LSM4, MYC, CAMK2D, TAF6, CD151, ANKRD10, GMFG, RPS23, NSA2, FCHO2,
RPL11, NEDD8, RPL13, PABPC4, AHCY, TDP2, RAMAC, SKAP2, RPS13, SMC4, EIF3F, RAD50, GSTP1, FAM124B, PCNA, ZNF236, SERINC3, RNF103, YWHAB, RPL27A, CYB5A, STXBP3, KHSRP, GUCY1B1, POU2F2,
SUDS3, ST14, S100A1, HYCC1, RAP1A, CD55, PROKR1, ANKRD54, ASXL1, MEPCE, THAP11, TSHZ2, TRAF4, FHIP2A, PPA2, RPS15, ARK2C, CDC14B, ACOT9, VPS54, CTLA4, TCF3, ZNF318, EIF3B, PCMTD2,
SH3BP1, ATIC, CHERP, RASA3, SEC11A, SLC35G1, RSPH1, SPOP, ANKLE2, PRKD2, TIPE2, TAF4, TRPM7, SHF, PPM1A, RGS10, KLF3, RPL15, NOP53, TSPAN7, METTL9, PLEKHG2, SFT2D2, ZNF148, SLC12A2

Down-regulated or lower (300):
ABCB9, ABR, ACTG1, ACTR1B, AFG3L2, AKIRIN1, AKNA, ALG12, ALG14, ALG3, ANAPC4, ANKRD52, AP5Z1, APEX2, APLP2, APOA5, ARHGAP30, ARHGEF11, ASB1, ATF2, ATF6B, ATP5F1B, ATP6V1A, ATP6V1C1, ATP8B4,
B3GAT3, BRMS1L, C11orf71, C18orf32, C19orf25, C1GALT1, C1GALT1C1, C4orf46, CA9, CAB39, CACNA1G, CAPZA2, CCDC71L, CCSER2, CCT3, CCT7, CD72, CD82, CDC34, CEP15, CEP41, CERS2, CFAP126, CGGBP1, CHSY1,
CLEC1A, CLHC1, CLPTM1L, CMC2, CNOT1, COL4A5, COL6A2, COMMD5, CPLANE1, CREM, CRYZ, CSNK2A1, CSRNP2, CTBS, CTSD, CUEDC1, CUL5, CYB5B, CYBA, DBR1, DCTN3, DDA1, DDX28, DMAC1, DNAJB11,
DNAJC4, DPYD, DYNC2LI1, ECPAS, EDARADD, EIF2B2, EIF4A1, ELAVL1, ELK1, ELOA, EMC2, ERP44, FAAP24, FAM81B, FANCM, FASTKD3, FBXL5, FBXO4, FBXO9, FCSK, FGR, FNIP2, FPGT, FTL, FUCA2,
GABPA, GABRB2, GALNT6, GET4, GLT8D1, GMPPB, GNGT2, GNPDA2, GNS, GSTK1, GTF2B, HACD3, HADHB, HCCS, HCFC2, HDAC1, HDLBP, HEATR5B, HIVEP3, HLA-A, HNRNPAB, HSD17B12, HSD17B7, HSP90B1, HSPA13,
HTATIP2, HYOU1, IER5L, IFT57, IMPDH1, ING2, IPO11, ISCA2, ITGA9, ITPRID2, ITSN2, KCTD14, KCTD5, KDELR2, KDM4C, KDM8, KIAA2013, LCMT1, LINGO1, LKAAEAR1, LPAR2, LRRC4C, LRRIQ3, M6PR, MAFK,
MDH2, MGAT5, MIEN1, MLEC, MLKL, MLX, MMADHC, MON1B, MPP7, MSANTD4, MTF2, MYCN, NANS, NDFIP2, NDST3, NDUFA11, NDUFAF7, NDUFS2, NID1, NKG7, NPLOC4, NPR3, NPRL3, NTAN1, NUB1,
NUCKS1, NUDCD1, NUP107, NUP54, NUP88, OCRL, OPA1, OPALIN, OPRL1, OSGIN2, OTUD6B, PAFAH1B2, PALD1, PCYT1B, PDK3, PDLIM2, PDXDC1, PFKFB1, PGAM1, PIN1, PIWIL2, PKN2, PLAAT3, PLAGL1, PLEKHA3,
POLD3, POLDIP3, POLK, POLR3D, PPA1, PPM1B, PPM1G, PPP1R15B, PRDM1, PRDX5, PRELID3B, PREPL, PSMA4, PSMB2, PSMB3, PSMB7, PSMC3, PSMD12, PTPDC1, PTRH1, RAB11A, RAB32, RAF1, RBBP6, REST,
RHBDD2, RNF4, RPS2, RSPRY1, SAMSN1, SAP30BP, SAXO5, SCIN, SDC3, SDHAF2, SEC23B, SEC23IP, SEC24C, SEC61A1, SEL1L, SEMA4C, SENP3, SEPHS2, SERPINB9, SESN2, SFMBT1, SIK3, SIN3B, SLC35E1, SLC52A2,
SLC71A2, SLC9A6, SLC9D1, SMIM3, SNX13, SOS1, SPG21, SPPL2A, SRA1, STX7, SURF4, SWT1, SYNE3, SYVN1, TAF1, TAF9B, TBC1D2B, TBL3, TDG, TES, TFAP2D, TIMM17A, TK1, TMED9, TMEM135,
TMEM175, TMEM185B, TMEM192, TMEM248, TMEM38B, TRAF2, TRAPPC2, TSPAN6, TSR3, TXNRD1, UBE2F, UBE2Q1, UFC1, UQCRFS1, USO1, USP24, VAPA, VAV3, VPS35L, VTI1B, YKT6, ZBTB7B, ZC3H7B, ZDHHC5, ZFPM1

Study: GSE26290
